Organism: Homo sapiens
Source: CM4AI KOLF21J CRISPRi Gene Perturbation Atlas, Harmonizome

Up-regulated genes (235):
AARD ABCA6 ACACB ACTA2 ADGRG1 ADTRP AGBL4 AGR3 AJM1 AKR1B15 ALKAL1 AMER2 ANKRD54 ANKRD62 ANXA10 APMAP APOO ARID1B ARMC7 ARMCX6 ASZ1 ATF6 ATP13A4 BHMT2 BLNK
BTBD16 C16orf96 C2CD4B CACNA2D4 CATSPER1 CATSPERZ CBLN3 CCDC198 CD6 CDCP2 CEBPE CELF6 CFAP61 CHCT1 CHEK2 CLCNKB CLDN19 CLDN22 CLEC2A CLSTN2 CNP CNR1 CNTN6 COMMD2 COX7B2
CSNK2A2IP CXorf58 CYP4V2 DDO DNAJB13 DNTT DOCK5 DTHD1 ELOA2 EPB41L4A EPOP ERAP2 ERVFRD-1 ETV2 EXOC1L EZHIP FAM156A FAM167A FAM241B FATE1 FBXO16 FGFR2 GALNT13 GATA4 GJC2
GLT6D1 GLYATL1B GNA11 GOLGA8R GOT1L1 GPR12 GPR17 GPR179 GPR37L1 GPR75 GRHL1 GUCY1A1 H2BC1 HEPHL1 HIC1 HOMER1 HPX HS3ST2 HSD17B13 IL1R1 IL1RAP IL21R ITGB3 ITPKA JPH3
KCNK15 KLK4 LAMP5 LGALS2 LIMS3 LOC124906010 LRIT3 LRRK2 LST1 MIP MMP12 MMP21 MOGAT3 MS4A14 MTARC2 MUC22 MUC5B MYBPHL MYH13 MYMX NANOS3 NCAM1 NDP NDUFB7 NDUFC1
NEUROD1 NGF NHLRC4 NLRP3 NNMT NOG NOP9 NOTCH2NLB NPIPA8 NR5A1 NRGN OIT3 OR2AT4 OR52P1 OTOL1 OXT PARN PAX7 PCDHB7 PDCL3 PDZD9 PF4V1 PFKFB4 PIGW PLAC1
PNLDC1 PNMA5 POTEF POU3F4 PRL PSG3 PTK6 PYCR2 RAB44 RCOR2 RELN RHOG RIIAD1 RIMBP2 RP1 RRP15 RTL8C RTL9 RTN4RL1 S1PR5 SAG SDK1 SDSL SHISA3 SIAH3
SIDT1 SIGLEC15 SLC28A2 SLC2A5 SLC38A11 SLC38A8 SLC4A5 SLC5A11 SNAI2 SOWAHB SP6 SPAG8 SPAM1 SPEGNB SPMIP11 SRD5A2 ST6GALNAC1 ST7L SUSD2 SWI5 SYBU SYNE3 TARS1 TAS2R5 TBATA
TBC1D23 TBX20 TBXT TCF23 TFPI TG THEM6 TK2 TLR1 TMEM132C TMOD4 TMPPE TNFRSF19 TNR TOM1 TPTE TRIM55 TRIM73 TSBP1 TTBK1 UNC13C VANGL1 VN1R1 VSTM2A VWC2
YPEL4 ZACN ZBTB34 ZNF302 ZNF436 ZNF512B ZNF524 ZNF593OS ZNF705D ZNF71

Silenced gene: RNF225
